Organism: Homo sapiens
Source: Harmonizome dataset Carcinogenome Chemical Perturbation Carcinogenicity Signatures
Set type: small molecule perturbation
Association: gene-small molecule perturbation associations by differential expression of gene following small molecule perturbation
Measurement: gene expression by L1000 assay

Increased expression (20):
- ABCC5 (ATP binding cassette subfamily C member 5)
- C2CD2 (C2 calcium dependent domain containing 2)
- HERC6 (HECT and RLD domain containing E3 ubiquitin protein ligase family member 6)
- P4HTM (prolyl 4-hydroxylase, transmembrane)
- NUDT9 (nudix hydrolase 9)
- CIAO3 (cytosolic iron-sulfur assembly component 3)
- KCNK1 (potassium two pore domain channel subfamily K member 1)
- EZH2 (enhancer of zeste 2 polycomb repressive complex 2 subunit)
- EVL (Enah/Vasp-like)
- NUP133 (nucleoporin 133)
- DIPK1A (divergent protein kinase domain 1A)
- GATA2 (GATA binding protein 2)
- GPATCH8 (G-patch domain containing 8)
- KLHL9 (kelch like family member 9)
- HBD (hemoglobin subunit delta)
- EIF2B5 (eukaryotic translation initiation factor 2B subunit epsilon)
- PTPRK (protein tyrosine phosphatase receptor type K)
- GDPD5 (glycerophosphodiester phosphodiesterase domain containing 5)
- TPST2 (tyrosylprotein sulfotransferase 2)
- PEX11B (peroxisomal biogenesis factor 11 beta)

Decreased expression (21):
- CCNB2 (cyclin B2)
- SLC35F2 (solute carrier family 35 member F2)
- LDHD (lactate dehydrogenase D)
- SLC7A5 (solute carrier family 7 member 5)
- IARS2 (isoleucyl-tRNA synthetase 2, mitochondrial)
- CDC20 (cell division cycle 20)
- ABL1 (ABL proto-oncogene 1, non-receptor tyrosine kinase)
- NGRN (neugrin, neurite outgrowth associated)
- GRWD1 (glutamate rich WD repeat containing 1)
- OXA1L (OXA1L mitochondrial inner membrane insertase)
- GNAS (GNAS complex locus)
- SLC25A13 (solute carrier family 25 member 13)
- SOAT2 (sterol O-acyltransferase 2)
- WASHC4 (WASH complex subunit 4)
- MAP4K4 (mitogen-activated protein kinase kinase kinase kinase 4)
- NRIP1 (nuclear receptor interacting protein 1)
- ITGB1BP1 (integrin subunit beta 1 binding protein 1)
- SERPINA1 (serpin family A member 1)
- TACR1 (tachykinin receptor 1)
- STMN1 (stathmin 1)
- PGR (progesterone receptor)

Gene set: CRCGN011_HEPG2_24H:G24
quinapril 0.67 um perturbation at 24 h in HEPG2 (Carcinogenome)
